# BI-D1870

Organism: Homo sapiens
Source: Enrichr library LINCS L1000 Chem Pert Consensus Sigs
Set type: genes differentially expressed after treatment with a drug or compound
Resource: https://maayanlab.cloud/sigcom-lincs/#/Download

Up-regulated or higher (236):
ABHD3 ACKR3 ACOT7 ADI1 ADO ANXA3 ARG2 ARMC1 ARNT2 ASNS ATF3 ATP2A3 ATP6V1A AVPI1 BANK1 BAZ1A BCAR3 BIRC3 BLVRB BTG3 CA2 CADM1 CAMSAP2 CAPZA2 CASP7
CCDC86 CCN1 CCNB1 CCNE1 CCR7 CD40 CDA CDC6 CDKN1A CDKN3 CEBPG CEMIP CEMIP2 CHN1 CHORDC1 CKS2 CLDN1 COL10A1 COL11A1 COL15A1 COL5A1 COL5A2 COMP CORO1C CRIP1
CTH CTSK CXCL10 CXCL11 CXCL13 CXCL9 DDX21 DHRS2 DLX2 DNAJA1 DNAJA3 DNAJB1 DNAJC6 DSE DUSP14 E2F6 EGR1 EGR2 EIF2AK1 EIF3B EIF4G1 EIF5 ELF4 ENPP2 EPB41L4B
ETS2 EXT1 EZR FASTKD3 FBXL12 FGFR2 FGFR3 FKBP4 FLNA FTSJ1 FZD5 GCH1 GJA1 GLO1 GLRX2 GLRX3 GPNMB GPRC5A GRPEL1 GRWD1 GTF2B HCCS HIC2 HIGD1A HOXB6
HOXB7 HSP90AA1 HSPA4 HSPA4L HSPA8 HSPD1 HSPE1 HSPH1 ID2 ID3 IDE IDH3A IER5 IGF2BP3 IL1R2 INSIG1 ITGA6 IVNS1ABP JUNB KCNK3 KDM6A KHNYN KPNA2 KRT8 L1CAM
LRRC15 LSG1 MAGEA1 MAGEA12 MAGEA3 MAGEA4 MAGEA6 MAGEB2 MCUR1 ME2 MMP11 MRPS12 MSMO1 MTERF3 MYO1D NAB1 NAT1 NDUFAF4 NEDD9 NFKBIA NLRP2 NR4A1 NRBF2 NXN ODC1
ORC1 OSBPL10 PALLD PBK PDGFC PELO PFKP PIP5K1B PKP2 PLA2G4A PLK2 PLXNB2 PNO1 PPP3CA PRMT5 PSAT1 PSMD12 PSMD8 PTGER4 PTK2 PTP4A1 PTPN6 PWP2 RAB11FIP1 RAB9A
RGS13 RGS2 RHOF RND3 RNF6 RRM2 RRP1B RRS1 RXYLT1 SC5D SCML1 SDC4 SGK1 SGPP1 SH3TC1 SHC1 SIK1 SLBP SLC16A1 SLC20A1 SLC30A1 SLC31A2 SLC35A3 SLC35F2 SLC39A14
SLC3A2 SMARCA5 SNAI2 SNX13 SOCS1 SOD1 SPTSSA SRP54 STK17A STXBP6 TAGLN2 TBC1D9 TENT4A TESK1 TFRC TGFBI TIMM17B TJP2 TMEM70 TMPO TNFSF9 TOB1 TPD52 TRIB3 TSPAN13
TSPAN8 TUBB2A TUFT1 UBA1 VCP VDR XK XPOT ZBTB11 ZBTB35 ZNF217

Down-regulated or lower (247):
A2M, ABLIM1, ADA2, ADAM28, ADORA2B, AK1, AKAP12, AKAP9, AKT3, ALDH1A3, ALOX5AP, AMACR, AMT, APOD, ARHGDIB, ARHGEF6, ARHGEF9, ARL6IP5, ASCL1, ATAT1, ATP1A2, ATP8A1, AZU1, BBOX1, BDH2,
BEX1, BHLHE41, BIN1, BLCAP, BSPRY, CA12, CALML3, CAPN3, CAPN6, CD302, CD53, CDH2, CDH3, CDH6, CEACAM5, CHRDL1, CKM, CLEC11A, CLEC2B, COL1A2, CPM, CRABP1, CRABP2, CRYAB, CRYM,
CST7, CTSG, CX3CR1, CXCL12, CXCL6, CXCR4, CYBA, DACH1, DES, DHFR, DHRS3, DNAJC7, DOK5, DZIP1, ECHDC2, EFHD1, ELANE, ELF5, EMP1, EPS8, EYA1, F12, FABP7, FAM107A, FBLN5,
FCGBP, FHL1, FKBP10, FLNC, FLT3, FMO2, GABRP, GFAP, GLIPR1, GMFG, GOLGA8A, GPER1, GPM6B, GPRC5B, GPX3, GSDME, GSTA4, HBB, HIP1, HOPX, HS3ST1, HSD17B11, ID4, IFITM1, IFITM2,
IFITM3, IGFBP2, IGFBP4, IGFBP6, IKBKE, IL17RB, ING4, IQCK, KANK1, KCND3, KCNJ16, KCNMB1, KDM5D, KHDRBS3, KLRK1, KRT15, KRT23, KRT5, LAIR1, LAPTM5, LETMD1, LGMN, LILRA2, LONP2, LRRN3,
LTF, LY6D, LYVE1, MAGEH1, MAP2K5, MGP, MIA, MMP7, MPPED2, MRPL23, MTMR11, MYBPC1, MYL6B, MYLK, MYO5C, NCAM1, NDRG2, NDRG4, NES, NFIB, NME5, NOP53, NOVA1, NPIPB3, NR2F1,
NRIP3, NTRK2, OPHN1, OXTR, P4HTM, PACSIN3, PADI2, PAN2, PCP4, PDE4B, PDLIM3, PDZK1IP1, PEG3, PIM1, PKN1, PLAC8, PLCB1, PLIN3, PNMA2, PNRC1, PRKCA, PROM1, PRTN3, PRUNE2, PSCA,
PTN, PTPRA, PTX3, RARRES1, RBM8A, RBP1, RELN, RNASE1, RNASE2, RNASE3, RNASE6, RNF167, S100A12, S100A7, S100A8, S100A9, SCD5, SCNN1B, SERPINA3, SERPINB3, SERPINB4, SFRP1, SLC26A2, SLC4A4, SLC5A6,
SNX1, SORBS1, SORBS2, SOX10, SOX11, SPAG16, SPARC, SPINK5, SPRY2, SRC, SRPX, ST3GAL5, ST3GAL6, SYNM, TARP, TBC1D9B, TCN1, TCTA, TEK, TF, TFF1, TFPI, TFPI2, THBS4, TIMP4,
TLR4, TM4SF1, TMEM45A, TMOD1, TMT1A, TNC, TOR1A, TSPAN31, TSPO, TSPOAP1, TTN, TYROBP, UQCRH, VCAN, VLDLR, VSIG4, WWTR1, YPEL1, ZIC1, ZNF264, ZNF580, ZNF91
